LJP008 HCC515 24H-PFI-1-10
Homo sapiens, Enrichr library LINCS L1000 Chem Pert

Set type: genes differentially expressed after treatment with a drug or compound
Resource: https://clue.io/

Up-regulated or higher (65):
- AAMDC (adipogenesis associated Mth938 domain containing)
- ABAT (4-aminobutyrate aminotransferase)
- ABHD2 (abhydrolase domain containing 2, acylglycerol lipase)
- ADCY9 (adenylate cyclase 9)
- AKR7A2 (aldo-keto reductase family 7 member A2)
- AMACR (alpha-methylacyl-CoA racemase)
- BEX3 (brain expressed X-linked 3)
- BHMT2 (betaine--homocysteine S-methyltransferase 2)
- CDK19 (cyclin dependent kinase 19)
- CIRBP (cold inducible RNA binding protein)
- CLGN (calmegin)
- CPNE3 (copine 3)
- CREG1 (cellular repressor of E1A stimulated genes 1)
- CTSA (cathepsin A)
- DAB2 (DAB adaptor protein 2)
- DUSP10 (dual specificity phosphatase 10)
- EDNRB (endothelin receptor type B)
- EHD3 (EH domain containing 3)
- FAM117A (family with sequence similarity 117 member A)
- FKBP1B (FKBP prolyl isomerase 1B)
- GPX1 (glutathione peroxidase 1)
- GSN (gelsolin)
- H1-2 (H1.2 linker histone, cluster member)
- H2AC6 (H2A clustered histone 6)
- H2BC12 (H2B clustered histone 12)
- H2BC12L (H2B clustered histone 12 like)
- H2BC5 (H2B clustered histone 5)
- HERC1 (HECT and RLD domain containing E3 ubiquitin protein ligase family member 1)
- HHEX (hematopoietically expressed homeobox)
- IFI27 (interferon alpha inducible protein 27)
- IFIT1 (interferon induced protein with tetratricopeptide repeats 1)
- ISG15 (ISG15 ubiquitin like modifier)
- LAMP1 (lysosome associated membrane protein 1)
- LEPROT (leptin receptor overlapping transcript)
- LRPAP1 (LDL receptor related protein associated protein 1)
- MAP7 (microtubule associated protein 7)
- MAPRE2 (microtubule associated protein RP/EB family member 2)
- MAPT (microtubule associated protein tau)
- ME1 (malic enzyme 1)
- MYLIP (myosin regulatory light chain interacting protein)
- MYO6 (myosin VI)
- OSBPL8 (oxysterol binding protein like 8)
- PAN2 (poly(A) specific ribonuclease subunit PAN2)
- POLD4 (DNA polymerase delta 4, accessory subunit)
- PRAF2 (PRA1 domain family member 2)
- PRDX2 (peroxiredoxin 2)
- RHOA (ras homolog family member A)
- RHOV (ras homolog family member V)
- RPS6KA2 (ribosomal protein S6 kinase A2)
- SCAND1 (SCAN domain containing 1)
- SCNN1A (sodium channel epithelial 1 subunit alpha)
- SH3BGRL (SH3 domain binding glutamate rich protein like)
- SNAP23 (synaptosome associated protein 23)
- SQSTM1 (sequestosome 1)
- STXBP1 (syntaxin binding protein 1)
- SWAP70 (switching B cell complex subunit SWAP70)
- SYT1 (synaptotagmin 1)
- TFF1 (trefoil factor 1)
- TMEM50A (transmembrane protein 50A)
- TPP1 (tripeptidyl peptidase 1)
- TUBA1A (tubulin alpha 1a)
- TXNRD1 (thioredoxin reductase 1)
- UCHL1 (ubiquitin C-terminal hydrolase L1)
- VAT1 (vesicle amine transport 1)
- WASHC4 (WASH complex subunit 4)

Down-regulated or lower (89):
TMEM97, AEBP1, STEAP3, RGS2, CCNA2, COL5A1, RRM2, TOP2A, LMNB1, NIBAN1, MCM4, SRSF6, FOXM1, CKS1B, ZNF232, S100A11, PPIF, ELN, SLC7A1, IGFBP4, F3, COL6A2, POLE2, USP1, FBL,
LTF, PCNA, TYMS, HPRT1, MYOF, AQP3, CDK1, WNT5A, CXCL1, FBLN1, SERPING1, EFS, SLPI, CMAHP, ANXA1, C1R, GINS2, EFEMP1, PAICS, PRPS2, G0S2, RAB25, CCL2, CPB1, VCAN,
MELK, COL3A1, CLC, HSPD1, TPBG, CYP27B1, JCHAIN, DKK1, PLAC8, FOSL1, FHL2, PYCR1, NUP50, IFI16, KANK1, ZWINT, PLK1, SPRY2, CLU, UAP1, ALDH1A3, IGL, HMGB2, FABP5, POSTN,
MYC, GALNT3, JADE2, CHEK2, DTL, BIRC5, CDK4, DCK, PCLAF, SPARCL1, IGFBP5, IGHM, MAFF, APOBEC3B
